Organism: Homo sapiens
Source: Harmonizome dataset LINCS L1000 CMAP CRISPR Knockout Consensus Signatures
Set type: gene perturbation
Association: gene-gene associations by differential expression of gene A following perturbation of gene B
Measurement: gene expression by L1000 assay

Increased expression (250):
POLR2D, IFI6, KRT19, AZGP1, IFI27, FABP4, MT1X, EIF5A, ISG15, DHRS2, STK10, KRT18, ZNF91, G0S2, PRR7, ACSL1, RRAGD, CD52, CLU, KRT23, ALB, AKAP12, AKR1C2, CD9, KLF9,
HSPA1A, TM4SF1, KRT14, TACSTD2, ETFB, ABHD4, APOB, RAB29, THBS2, DHDDS, ISG20, PLIN1, SH3TC1, NAMPT, MMD, ADIPOQ, FN1, ENPP1, CRISPLD2, TCL1A, GPR137B, CIDEC, MDK, CDKN1A, CD36,
FST, MIR22HG, PIP, VTCN1, NQO1, MX1, PFKFB3, AK4, FADS3, INHBB, ADIRF, SUPV3L1, STX7, PARP12, S100P, MMP9, AKR1C1, F12, SAT1, ASPH, PHLDA1, IFRD1, SP100, PAX5, ATF3,
IL17RB, POSTN, COL11A1, IFI44, DSP, ADM, PPP1R1A, PXDN, F3, NOTCH2NLA, CRP, CXCL8, TRIM22, KLF2, CAMP, HMGCS2, AKR1B10, HSPA6, TM4SF4, PLK2, MME, PHLDA2, PERP, MAP1LC3B, UBE2L6,
STC2, APOA1, LRRC17, RASGRP2, DDIT3, BCL2L1, KRT5, CD79B, CHP1, RAB11FIP1, CCNG2, ORM1, ZNF652, VNN1, LCP1, TGIF1, IKZF1, PIK3CD, NPIPB3, VNN2, ZNF589, IFI44L, FAM110B, TOB1, AEBP1,
MT2A, PIP4K2C, HERC6, ERAP1, SDC4, INHBA, SLC67A1, SERPINB2, INPP4B, PLBD1, FOXO1, LOXL1, MGAM, XIC, BCL2A1, IL13RA1, KRT8, BAMBI, MMP7, GPX2, PPIC, CTSK, ERAP2, DDIT4, LEP,
HECA, SOD2, TARP, ANPEP, SULT1C2, HMOX1, ASNS, CHI3L1, ARG1, SCGB2A2, PLSCR1, CHST15, IRF7, IGF2BP3, UCHL1, FABP5, AMDHD2, IFIT3, RNF128, TMT1A, SPHK1, DEFA4, SP140L, PDIA3, TMEM135,
ATP2A3, CD19, C5AR1, IFI35, ERP44, LXN, GLA, F5, ZNF160, CASP8, APOBEC3A, TCIRG1, TMEM140, AHSG, XBP1, H2BC12, TUFT1, KRT7, ADI1, CRISP3, ABCC1, NEAT1, ARHGAP29, CRYAB, NRCAM,
CSTA, IFIT1, MT1G, RAB8A, TUBB2A, LOXL2, SPINK1, GSDMB, HIRA, IL1R1, SESN1, VPREB3, JUNB, LTF, TAGLN, KLK5, F2RL1, SRPK2, TNFRSF10B, PIK3IP1, COMP, TAX1BP3, WWC1, TRIB3, PCNA,
SLC2A10, NR2F6, TRIB1, HTRA1, LSP1, MT1HL1, ECM1, MAP4K4, PDE8B, CLN8, CTSD, WSB1, MPHOSPH8, PTPRCAP, ARPC1B, GCH1, MT1H, CA12, G6PD, KRAS, HILPDA, PXDC1, H2AC6, EIF2S3, MX2

Decreased expression (250):
RPS4Y1, LGR5, CCP110, KDM5D, PAK1, LIMCH1, OLFM4, MEF2C, CYP2B6, CHKB, EIF1AY, ALDH1A2, TPPP3, LGALS13, GNAS, XPO7, CIT, PLK1, AXL, TGM2, OLFM1, HLA-DQA1, AOC1, CLIC5, RAB23,
SLC39A8, CCR2, DACH1, LEFTY1, DES, MMP12, KLHL23, ITGA4, DAPK1, LGALS1, PLCB4, LMAN1, NDNF, RPS5, SRC, UGT2B17, NVL, STC1, GPA33, LSM5, TSPAN7, MAB21L2, ITM2A, RNASE1, EPHB2,
GUCY1B1, CNPY3, TMEM176B, ARID1A, HMGB3, CD1E, ACSM3, NFKBIE, GNA14, ARID4A, CDC42EP3, TOX3, SFTPB, SCGB1A1, LAMP5, DEGS1, PTPRD, KCNN2, CASP10, FIS1, LAMP3, MSLN, ASCL1, NKX2-1, FABP1,
CTSH, ITM2C, OTULINL, SORBS2, WFDC1, PRSS12, MUC4, IMPA2, HMGB1, SELENOW, PGC, ALDH3B1, NOX1, CLCA4, ASRGL1, TNS3, NR2F2, ZNF22, PARM1, NOP53, GDE1, PGAP4, CFTR, TCF12, B4GALT6,
CDCA4, STMN2, GRIA2, SUCLG2, C7, MNAT1, MAP2K6, CCL14, ANAPC15, GPM6A, LYN, PRR5L, CTSZ, TPX2, NME4, PTCH1, AQP3, THAP10, B3GNT2, ADAM28, CCNA2, DDX3Y, FCGBP, TFCP2, ADAMTSL3,
JCHAIN, SSBP3, TBX3, OSBPL3, RNASE6, TAF9B, SFTPD, TNFRSF17, CD302, LY86, ATP2A2, HOXA11, KIF2C, TMPRSS4, HIPK3, KIF18A, ISL1, CYP39A1, CD1A, TLR4, SLC44A4, MUC5B, SLCO1B3, SERPINB6, FAM149A,
COL21A1, FOXF1, TCIM, MRPL48, LOC283683, ENO2, KLK11, KIF4A, CEACAM5, RBMX, NCAM1, EXOC5, DST, MS4A6A, NUDT21, KIF20B, SLC3A1, PBX3, CDS1, ATP10B, PTP4A2, ETS2, LIG1, SLC34A2, ZDHHC11,
TRIM28, HBB, B3GNT1, RBPJ, ATP2C2, KIF20A, MAP7, IMPDH2, CYCS, TDP1, ICMT, AHCY, PSIP1, CLDND1, CNTNAP2, LTA4H, CLEC11A, GUCY2C, COL4A6, FCGRT, COQ2, HLA-DQB2, CHN2, ACE2, MYOT,
XK, ZNF204P, SLC25A6, EEF1B2, SMAD6, RBFOX2, DZIP1, CALML4, NFATC3, ESR1, SEMA3A, ELAVL4, DHRS3, RIMS3, SCAMP1, NDUFA1, ARHGAP44, HNRNPC, RBX1, CA9, NECTIN3, PHF10, SFRP1, TPM3, ADCY3,
AMPD1, ANP32A, THAP12, IGBP1, PDE4B, PRUNE2, CYC1, EPS8, MMRN1, SATB2, ADGRL3, NUCKS1, ASF1A, CAND2, RUVBL2, FCGR2B, MEP1A, FOXM1, MYH11, SCNN1A, CALD1, FLRT3, RAPGEF5, CSF1R, CDCA3

Set: RIDA
reactive intermediate imine deaminase A homolog (NCBI Entrez Gene Database, 10247)
Link: https://ncbi.nlm.nih.gov/gene/10247
